SEMA3B
Homo sapiens, CM4AI KOLF21J CRISPRi Gene Perturbation Atlas, Harmonizome

Up-regulated genes (309):
AADACL3, ABCA4, ABCB5, ABCC11, ABCC2, ABCC3, ACP4, ADAD2, ADAM20, ADAMTS9, ADAP2, ADARB1, ADH1A, ADRB2, AGTR1, ALDH8A1, ALOX12B, AMHR2, ANKRD55, ANKRD62, ANO3, ARFGAP1, ASB12, ASGR2, ASPA,
ASPG, ATP13A5, ATP6V0E2, B3GALNT1, B4GAT1, BAHCC1, BAIAP3, BCAS1, BSPRY, C10orf90, C10orf95, C19orf38, C1QTNF1, C22orf23, C6orf163, C7, C8orf48, CCDC152, CCDC154, CCKBR, CD34, CD6, CD8A, CDH22, CDKN1A,
CELF3, CEP95, CFAP97, CFAP99, CH25H, CHADL, CHL1, CHP2, CHRND, CHST13, CIBAR1, CIMIP4, CIST1, CLDN2, CLDN22, CLEC12A, CLIC2, CLIC5, CNTFR, CNTNAP3C, COA8, COL11A2, CORO1C, COX8A, CPLX1,
CPN1, CRYAB, CWC15, CYB5A, CYB5R1, DBX2, DCX, DEFB134, DIS3L2, DLG4, DLK1, DNM1, DUSP9, DYDC1, E2F7, EPX, ERV3-1-ZNF117, FABP12, FAM131C, FAM151A, FAM178B, FAM90A26, FBXL14, FEZ1, FGF21,
FGFBP2, FKBP2, FKBP9, FNDC1, FRMD7, FSD2, GALNT5, GBP3, GCNT7, GCSAM, GGT5, GH2, GK, GPD1, GPR21, GRIN3A, GYPE, H2BK1, HHAT, HHLA2, HIGD1C, HS3ST3B1, IL12A, IL1RN, INHBB,
INHBC, INSL3, ITGB3, JAML, JMY, KCNA3, KCNA6, KCNK18, KCNK2, KLB, LCN10, LCNL1, LENG8, LGALS2, LILRB3, LMNTD2, LMX1B, LRRC15, LRRC27, LRRK2, LTA, LTF, LYPD5, MAPK8, MARCKSL1,
MBTPS2, MC1R, MEOX2, MIMS1, MINDY4B, MKNK1, MLIP, MMP12, MOB4, MROH2B, MRPL30, MRTFA, MS4A3, MSC, MSMP, MUSTN1, MVB12A, MYO1G, MYO6, N4BP2L2, NASP, NAT2, NDRG4, NDST4, NDUFC1,
NEO1, NEU4, NLRP1, NLRP10, NOX3, NPNT, NPR3, NR0B1, NRIP3, OPRK1, OR10A2, OR10AG1, OR1D2, OR2AT4, OR4D9, OR52H1, OR56A3, ORM2, PADI1, PALM2AKAP2, PANK4, PARD6A, PARP15, PATE3, PBOV1,
PCDH12, PDE1B, PDGFD, PEX2, PHOX2A, PINX1, PLA2G15, PNMA8B, PRR23E, PRSS36, PSKH2, PTGER2, PTGFR, PTPN7, RAB3IL1, RABGGTB, RABL2B, RAG1, RALGPS1, RAMP3, RBM15, RBP1, RGS7BP, RGSL1, RLN1,
RPS29, S100G, SAG, SAMD4B, SDR42E2, SEL1L2, SEMA3B, SENP5, SEPTIN6, SEPTIN9, SFRP4, SH3KBP1, SHISA7, SIGIRR, SIRAL1, SIX3, SLC16A9, SLC17A6, SLC22A9, SLC25A13, SLC35E1, SLC45A2, SLC6A18, SLC7A13, SMIM36,
SMIM47, SNAI2, SNTN, SNX4, SOWAHA, SOX30, SPINK4, SPINT3, SPMIP10, SQOR, SRBD1, STAB1, SUPT7L, SV2B, TBPL2, TBX21, TENM3, TEX11, TEX12, TEX48, TMED6, TMEM120B, TMEM179, TMEM185A, TMEM236,
TMEM273, TMEM86A, TMIGD1, TMIGD3, TNFSF13, TP63, TPH1, TRIM22, TSR2, TSSK4, TUBGCP2, TULP4, UBE2V1, UBE2V2, UBE2W, UBN1, UBN2, UCKL1, URAD, USP53, VIM, VWC2L, VWDE, WNT6, XKRX,
YJEFN3, ZBTB18, ZDHHC3, ZFP57, ZGLP1, ZNF319, ZNF621, ZNF805, ZNF843
